Organism: Mus musculus (genes given as human orthologs)
Source: ChEA3 benchmark signatures
Content: genes that go up after a single transcription factor is knocked out, knocked down or overexpressed (GEO study)

Genes (180):
BARD1, PGA5, APLN, ARG2, L1TD1, GFOD1, DNMT3L, FOXG1, ZFP42, FLRT1, SHB, RAB37, CTH, ROR2, CPA2, CBLN1, MBNL3, LARGE2, TLE6, PAPPA2, SLC1A3, GNA14, TTR, FOXC2, ADAMTS9,
THY1, ZSCAN10, RFLNA, STRA6, TCEA3, DSP, ANPEP, CLDN9, SCN5A, SCN11A, HPRT1, TUNAR, TMEM38B, SEZ6L, PRELP, TIPARP, E2F8, PCOLCE2, KCNE3, RXRG, RASSF4, HTR3A, MPPED1, KRT7, NIPAL2,
FBXO15, BDH1, BMP7, CCKAR, ARG1, FGF18, RASSF10, FEV, RBP4, WNT8A, TAL2, DUSP5, BRINP1, TMCC3, ELFN1, KCNK16, SLC16A6, FAM167A, CLSTN2, PAMR1, GCLM, NEFH, TST, TFAP2C, NKX6-1,
MAGEL2, WIF1, POU5F1, PCDHGC4, NPTX2, PRRX1, F2RL1, POLR1B, METTL4, LRRN4, EPHB3, FGF3, VRTN, POF1B, LGALS9, SLIT3, BMPER, FNDC9, MYC, FZD9, TMPRSS5, PAK3, NR5A1, STARD6, PCP4,
SGK1, DPPA4, SLC4A5, SLC28A2, CALCA, CAPN6, DLK1, TLE2, HCK, FOXA2, TSEN15, CALML4, ISLR, ACBD7, MYH14, LAG3, CACNA1G, TBX6, HOXB1, TIMP3, EGR2, SNHG4, LMO1, GLI1, LFNG,
IHH, DDN, KRTAP17-1, TCF15, PHLDA2, N4BP3, SLC6A13, MYT1L, PPFIBP2, LRRC4, HLF, NUPR1, APOA1, MYLIP, SNED1, MKX, OLFML1, ALDH1A2, HPGD, DGKK, MAF, CDK18, STARD8, IGFBP5, KRT19,
RAX, GPR171, NPTX1, CXCL12, NEPNP, LGALS2, SDC4, BMP4, GPRC5C, GPR160, WNT1, IGFBP3, RIMKLA, SRGN, BCL11B, PAPPA, OLFML3, LCP1, TMEM132C, CDO1, SP5, EN1, LDB2, C1QL1, WNT5B,
TENM4, MT2A, LMX1A, BCL11A, GRHL3

Experiment: DMRTA2 OE MOUSE GSE25179 CREEDSID GENE 2204 UP
